Organism: Rattus norvegicus
Source: Enrichr library DrugMatrix
Set type: genes differentially expressed in rat or human cells and tissues after a compound
Resource: https://ntp.niehs.nih.gov/drugmatrix/

Up-regulated or higher (311):
Abcb11, Abcb6, Abcc2, Abhd14b, Acaa1b, Acaa2, Acadl, Acads, Acadvl, Acox1, Acsl3, Acsm2, Adi1, Auh, Ak3, Akr1a1, Akr1d1, Akr7a3, Alad, Aldh3a2, Aldh6a1, Anapc5, Anpep, Ap2m1, Apoa1,
Apoa2, Arl8b, Tat, Atp1b1, Atp5f1d, Atp5mc2, Atp5pb, Atp5po, Atp6ap2, Azgp1, Bkgd, Bri3, Bsg, C1qbp, C4bpb, Ca3, Ca5a, Calm3, Cavin3, Ccni, Cd14, Cd63, Cdc42, Cdh1, Cdkn2c,
Cdv3l1, Cebpa, Ces1c, CES5, Chka, Cidea, Cldn3, Clk4, Clpx, Clu, Cmpk1, Cmtm8, Copz1, Copz2, Cox19, Cox5a, Cpn1, Cpped1, Creg1, Csad, Ctsc, Ctsd, Cyb5a, Cycs, Cyp2c22,
Cyp2c6, Cyp3a18, Cyp3a23-3a1, Cyp51, Dcakd, Ddc, Decr1, Degs1, Dhrs1, Dhrs3, Dlat, Dnajc9, Dpp4, Dsp, Dstn, Dusp7, Dynll2, Ebp, Ebpl, Echs1, Eci3, Eef2, Ei24, Emc3, Enc1,
Enpp2, Epcam, Ephx1, Esd, Ethe1, Fabp2, Fads1, Fdft1, Fgf2, Fh, Fzd5, G3bp2, Gamt, Gck, Gclm, Gda, Gdf11, Gfm1, Gk, Glmp, Gpx2, Gsr, Gsta2, Gstm1, Gstt3,
Gucy1b2, Haao, Hadh, Hadhb, Herpud1, Hmgcr, Hmgcs1, Hmgn1, Hmgn3, Hmox1, Hpn, Hprt1, Hsd17b2, Hspe1, Ibsp, Idi1, Immt, Isyna1, Ivns1abp, Kti12, Ldhd, Lhpp, Litaf, LOC302085, Lrpprc,
Lurap1l, Lyplal1, Mal2, Manba, Masp2, Mdh2, Me1, Micos10, Mif, Minpp1, Mrfap1, Mrpl17, Mrps12, Mrps18b, Msmo1, Mvk, Myadm, Napa, Ncln, Ndel1, Ndufb10, Ndufb11, Nherf1, Ninj1, Nipsnap3a,
Nit1, Nme3, Npm1, Nqo1, Nr1h4, Orm1, Oxa1l, P4hb, Pabir1, Parp16, Pbld1, Pcbp1, Pdia3, Pdlim1, Pecr, Pgam1, Pgk1, Pgrmc1, Pigr, Pitrm1, Plbd2, Plekhb2, Plin3, Pmpca, Pmvk,
Pnpla2, Pold4, Polg, Ppm1a, Ppp2r1b, Ppp4r3a, Prdx1, Prdx2, Prps1, Psma1, Psma4, Psma6, Psmb3, Psmb7, Psmc4, Psmd2, Psme1, Psmg1, Ptgr1, Pttg1ip, Pxmp4, Pyroxd2, Rab11a, Rabep1, Rack1,
Rbbp7, Reep6, Retsat, Rex1bd, Rexo2, RGD1561181, RGD1564906, RGD1565157, Rheb, Rmnd5a, Rnf128, Rnf5, Rnls, Rpl10, Rpl10a, Sc5d, Scarb1, Sccpdh, Scp2, Sec11c, Secisbp2l, Selenbp1, Selenoi, Serpina10, Serpina3c,
Slc10a1, Slc22a18, Slc25a20, Slc25a3, Slc27a2, Slc38a2, Slc39a4, Slc40a1, Slc48a1, Slc6a13, Slco1a1, Snx3, Sod1, Spc24, Sptbn1, Srsf5, Ssr2, Stmn1, Stradb, Stx18, Suclg1, Sumf2, Sumo3, Swi5, Tcea3,
Tent2, Tgm2, Timm13, Timm23, Tm4sf4, Tmem134, Tmem14c, Tmem205, Tmem53, Tmem97, Tmt1a, Trappc1, Trim28, Ttc13, Txn1, Ube2b, Ube2f, Ube2l6, Ube2z, Ugdh, UGT1A6, Ugt2b15, Upb1, Uqcrc2, Urah,
Usp5, Vdac2, Vmp1, Vps29, Wbp2, Wdr83os, Wsb2, Yipf1, Zfp354a, Znrf1, Zwint

Down-regulated or lower (289):
Zfand6, C9, Mgst1, Pfkfb1, Smpd1, As3mt, Maob, Tgoln2, Ifngr1, Ndufb7, Enpep, Cyp1a2, Clec4f, Ccdc80, HSD3B, Fabp1, Rbp1, Vegfa, Ppa1, RGD1565889, Gnpnat1, Atp5mf, Amacr, Hacl1, Serpina11,
Ephx2, Ctss, Serping1, Dmgdh, C1qa, Otc, Cnot8, Mxd4, Tmem256, Tmem150a, Cyp2e1, Clp1, Uqcrh, Rps19, LOC120101643, Nptxr, Gc, Rps3a, Atp5f1a, Ndufb8, Hnrnpk, Baat, Crym, Rpl39, Hspa8,
Abca8a, Sert1, Pts, Map2k5, Prodh2, Rps7-ps20, Tbca, Apcs, Tars1, Il33, F10, Fetub, Mbl1, Hal, Lrp1, Rps17, Stat2, Insig2, Avpr1a, Cyp4f6, Myh9, Comt, Pah, Cpb2, Sult1e1,
Eif2s2, Egfr, Cideb, Tnfrsf9, Dexi, Ostf1, Cp, Papss2, Slc38a3, Cand1, Fcna, Srd5a1, Asgr1, Tm9sf2, Isca2, Mat1a, Hsd17b10, Marchf6, Serpina3n, Snw1, RGD1309362, Ergic1, Npc2, Rarres2, Txnip,
Dpys, Dgat2, Ccdc126, Lipc, Hmga2, Rdh7, Selenop, Pkdcc, Pxmp2, Tyrobp, Stac3, Cxcl12, Dnase1l3, Nit2, Nlgn2, Cfi, Mtarc2, Sdhb, Selenof, Itih4, Spp2, Cyp2f4, Serp1, C1s, Gnmt,
Vtn, Lypla1, Apoa5, Ppif, Ftcd, Ugp2, Rps8, Cxxc5, G0s2, G6pc1, Canx, Rps15, Ahcy, Irf2bpl, Abcc6, Acly, Arap1, Rnf10, C3, Manf, Rpsa, Acsl4, Cdc50a, Nop53, Capn15,
Aadat, Gls2, Ankrd13c, Plac8, Osgin1, Lsr, Slc25a30, Serpind1, Grpel1, Hnrnpm, Ldha, Ccl6, Gchfr, Cyp2c11, Echdc1, Gjb1, Pc, Kynu, Pck1, Glod5, Pfdn5, Tsc22d1, Cox7b, LOC685548, Alas2,
Itih3, Mcee, Adhfe1, Sar1b, Xpo7, Fbp1, Ang, Ybx1, Amfr, Urod, Apoe, Icam1, Crot, Prodh1, Mgat4b, Nrep, Rnaset2, Araf, Kmt2b, Rpl32, Selenow, Luc7l2, Mtarc1, Akap4, Atp5mc1,
Slco2b1, Tacr1, Arf5, Dpyd, Vkorc1, Ssna1, Son, C1qb, H1f0, Fgb, Glul, LOC679725, Sult2a1, Hsd17b6, Pemt, Cd302, Rps11, Rpl29, Msrb1, Ndufa3, Gbe1, Xpc, Pitpnb, Sdc2, Id3,
Hspa5, Kank1, Lcat, Vps51, Klkb1, Igfbp3, Asgr2, Bckdhb, Tmed7, Prdx4, Timm10, Ldhal1, Etfb, Apoc1, Adh1c, Rpl23, Cdipt, Prph, Ndufa5, Tmbim6, Fabp7, Ttn, C1qc, Inmt, Inhbe,
Ndufv2, Cdo1, SULT1C1, Sult1a1, Fth1, Cmbl, Cth, Os9, Cd74, Cept1, Kdelr1, Mpc1, Hrg, Depp1, Csrp1, Oaf, Nsdhl, Rnase4, Gckr, F5, Alb, Serpina3m, Trir, Enpp3, Cela1,
Ndufs2, Nme2, Fcgrt, Sparc, Smim14, Fasn, Khk, Akr1c14, Kdelr2, Popdc2, Zfp36l1, Fmo5, Rpl35a, Rps6

Gene list: Spironolactone-300 mg/kg in CMC-Rat-Liver-3d
